# AE-63-ST43_10uM

Organism: Homo sapiens
Source: Harmonizome dataset NIBR DRUG-seq U2OS MoA Box Gene Expression Profiles
Set type: drug perturbation
Association: gene-drug perturbation associations by differential expression of gene following drug perturbation
Measurement: gene expression by RNA-seq

Dose=10uM, Ipsapirone, HTR1A agonist;ADRA1B gene modulator;5-HT1A Receptor Agonists targeting ADRA1B, HTR1A (Novartis, 56971)

Increased expression (1):
RPS14

Link: https://pubchem.ncbi.nlm.nih.gov/compound/56971
